Organism: Homo sapiens
Source: Enrichr library LINCS L1000 Chem Pert
Set type: genes differentially expressed after treatment with a drug or compound
Resource: https://clue.io/

Up-regulated or higher (34):
APMAP ARID4B ASB4 ATP6V0E1 BEX4 CD4 CDC14A CDC14B CNPY3 COCH CPNE6 CPOX EID1 FBXO24 HBB HSPG2 ID4 IGFALS KCNK15 MLEC MLNR MTCL2 NPHP4 NPRL3 NPY
PHC1 PREPL PSMB1 PTGDR QKI SCYL3 TMEM230 UBR7 ZKSCAN5

Down-regulated or lower (37):
CPS1-IT1, FAM135A, ALDH3A1, ABHD2, CAPRIN1, SPEN, NPAS2, CD7, FBN1, CACNA1I, PTPRK, DNPH1, PEX5, ATP9B, CASP1, BBS7, ACSBG1, ALDH6A1, HSPH1, BCAT2, SEMA3B, SESN1, HEATR1, MELK, IFNA2,
PAX8, XBP1, CEP85, ASAP3, RPP38, GOLPH3L, DEPDC5, DKK3, CALY, FPGS, HMBS, AURKA

Set: CPC014 A549 6H-ei-263-10.0
